Organism: Homo sapiens
Source: Harmonizome dataset NIBR DRUG-seq U2OS MoA Box Gene Expression Profiles
Set type: drug perturbation
Association: gene-drug perturbation associations by differential expression of gene following drug perturbation
Measurement: gene expression by RNA-seq

Increased expression (41):
TIMP1, MRPL13, DHRS2, FTL, RPL28, RPL8, DCXR, MT2A, GPX4, CCDC85B, APRT, MT1E, RPLP1, TUBB4B, RPL15, RACK1, RPS2, EEF1D, LAGE3, MT1H, RPL18, ELOB, S100A6, TBCB, MT1X,
LGALS1, MZT2B, PPDPF, COX6B1, RPL18A, MCRIP1, RPS18, HRNR, RPL13A, HMGA1, TNFRSF12A, RPL7A, RPS5, GSTP1, ECI1, RNASEH2C

Decreased expression (23):
TPM1, CRYAB, CXCL14, VAPA, EBI3, TRIP6, MFSD2A, PHLDA1, MESP1, KRT15, KRT75, CFAP58, BIK, GLS2, PDLIM1, MYO5B, ZBED4, CAV1, SUGCT, HNRNPD, CCL26, SERPINH1, SYTL3

Gene list: AA-71-XO01_10uM
Dose=10uM, CD38 inhibitor;CD38 gene inhibitor targeting CD38 (Novartis)
